Gene list: Fetal Progenitor Hspcs Proes GSE74053 1
Species: Homo sapiens
Database: Enrichr library RNAseq Automatic GEO Signatures Human
Study: GSE74053
Set type: genes differentially expressed between conditions of a GEO RNA-seq study

Up-regulated or higher (250):
APOL1, DNAJC12, RASA4CP, CAT, ZNF385D, CDK14, RSPH1, EXD2, SPTLC2, C3orf80, CDHR1, NKX3-1, RNF144A, PPM1L, ZNF528, SLC26A2, TAFA2, SKI, OSM, IFI44, MYCT1, IL18, AC145212.2, SP140L, CLIC2,
ZNF32, ANO5, CTIF, TMCO4, SEL1L3, ITGB4, TXNDC5, ZNF185, RNF24, ZNF836, C2CD2, TUBA8, IFI27L2, MED12L, RARG, FGFRL1, KICS2, SLC50A1, SERPINE2, EREG, SERINC5, SCN1B, NPR3, PRR34, CHMP4C,
AASS, RPS27L, MLLT6, TPD52, UBA7, RUFY1, CD82, YBX2, SPTBN2, ZNF544, SHISA4, AC007325.4, SLC2A10, TPM1, ZNF329, LGALS3BP, ILRUN, HYI, CASZ1, ZDHHC1, FAM234A, AL589743.1, TRIM37, GCAT, RDH11,
ITPKB, ESR2, BEX2, SMKR1, APBB1, RAB39B, ZIK1, PRSS23, ALDH5A1, HSD3B7, CAVIN1, GCH1, MTCL1, TXNRD3, JADE2, SLC46A3, RLN2, FANCD2P2, ENDOD1, ZNF630, ANO9, CSF1, CYB561, ZNF706, CCL28,
SMPD1, ATP13A4, GUCY1B1, GJA4, FHL2, ADARB1, TEAD4, CIDEB, VAT1, CARINH, SYNE3, THRB, MESP1, PGAP4, ZDHHC2, CD59, VWDE, GBP4, UBE2L6, CABLES1, PBX1, AL049829.1, KRT18, CD151, ACSL5,
B3GNT9, ASB1, EFHB, TNS2, COLQ, FANCF, TCEAL4, SLC22A17, ITPR3, OCIAD2, MPIG6B, ZDHHC9, SH3PXD2A, TUBB2A, CCDC152, DDO, CCDC9B, SLC9A7, SAMD12, ZNF658, NFIC, TLR3, ATP7B, IL17RC, NCS1,
ERAP2, NUP210, CHST12, LINC03040, JOSD1, DGCR6, GP6, EPDR1, HACD1, STXBP1, ABCA3, HOMER2, USP18, PRX, CFAP36, TP53RK, ZBTB42, RGS3, PAK6, BEND7, EPS15L1, APOL3, BCAN, HEYL, FKBP1B,
PLEKHB1, CDKN2C, HBB, GOLPH3L, ABO, SGPP1, GPR161, NECTIN1, PARD6A, KIF21A, LRRC32, RAB11FIP3, NFE2L3, CDKN2AIP, ZNF627, TC2N, PRXL2C, ARMC10, TMEM25, MANEAL, BMERB1, GUSBP5, TEKT4P2, CEP70, MFSD6,
NEURL1B, CPSF1P1, CBR1, REC8, GTSF1, SLC25A15, EFNA1, ZSCAN18, IFT46, PRR15, CPT1A, DTX3, RNF43, AKR1C3, HBD, RIMBP3C, KCNJ12, CD9, AMT, CES3, SLC12A6, IAH1, HSBP1L1, FZD1, TNFRSF21,
MGLL, ADGRG1, ITGA2B, DUXAP9, CRTC3, RP11-104G3.2, FZD6, ME3, SLC46A1, ZNF385C, ZNF667, GCNT2, PARP3, BBOF1, VWF, ACVR1, RHBDD2, ELOVL7, PTPN20, SPTLC3, TCEAL9, SARM1, PFKM, B3GALNT1, HIVEP2

Down-regulated or lower (250):
ANXA3, RASGRP4, ROBO2, SERPINA1, HPGD, ROBO1, SNCAIP, NLRC4, IL18R1, LYN, MNDA, TREM1, QPCT, OSCAR, LILRA6, CXCR3, HP, CACNA2D3, RASSF4, TUBB6, COL4A5, TMEM45B, PPIC, DNALI1, SIGLEC9,
ARHGAP24, P2RY13, S100A8, PUDP, PLXNA2, ATP6V1G1, LRRC25, TMEM170B, HOMER1, MYRF, PROKR1, RP13-104F24.1, STXBP6, SLC38A11, PPFIA4, PLEKHG3, MME, GCA, MAPRE1, RAB31, ACVR2B, DLK1, GPR141, ARHGEF39, CEACAM4,
NR5A2, COL17A1, CALML4, SMIM13, TUSC3, NLRP1, MARCKS, PPARGC1A, MTARC2, RBMS1, SULF2, SLC47A1, TEAD3, ZFTA, TRAF1, NCF2, CKM, RAPH1, CES1, DPH3, CHD7, NT5DC4, LPL, RETN, TACSTD2,
SLC22A31, GABRE, USP3, S100A9, KRT19, LIN28B, FGD4, NID1, TGM3, LEFTY1, NOS3, MAGI3, MAP2K1, BCL6, MS4A3, LILRA5, HPGDS, LILRB3, BPI, SLC26A11, RAI14, CD24, GPBAR1, SIGLEC14, NME8,
MAGEF1, RYR1, WDFY3, FBN2, ARID3B, OLIG1, OSBPL11, BACH1, HMGA2, RGS13, TTLL4, FCAR, PGBD5, CRLF2, DAB2IP, RAPGEF4, SGSH, KCNN1, SOX13, VNN2, ARID3A, RAG2, NAV3, NFAM1, MEIS2,
AADAT, GIMAP8, MMP25, MYO7B, TLR8, FPR2, FAM110B, SIRPB2, SIPA1L1, PLVAP, SEMA6A, PTPRB, VPS33A, IL18RAP, FGD6, DSC2, CYBB, VNN1, AOAH, GNAI1, VSTM1, ZBTB34, MEFV, REEP3, SNX2,
CD93, SLC49A4, ABCA13, KLF4, ZNF467, ANKRD46, PELI1, LAMC1, CYRIA, ARAP3, BMF, FNDC3A, PRKCA, CMA1, TLR2, LDB2, ST3GAL5, STX12, MOB4, PYGO1, DMXL2, CCDC141, DEFA1, THSD1, S100P,
FIG4, TBC1D8, PTAFR, CXCL16, MAS1LP1, RNF175, FN1, FCN1, PLAT, AQP9, ARPP21, FST, FPR1, MAS1L, IGF2BP3, ALDH2, GBE1, ANKRD55, FCER1G, RNF149, PDE3B, GPRC5B, LILRB2, HEPH, FARP1,
VNN3P, LMO4, LRRK2, IGF2BP1, RGS2, AC009487.6, NRBF2, STARD13, OTULINL, GLT1D1, SLC28A3, SMPDL3A, MAGI1, STS, UBE2E2, AC018755.18, STX3, MAP3K15, DIP2C, PLAGL2, VIPR1, BAIAP2, CD200R1, TNFRSF10C, CDC42EP3,
SIGLEC5, SLC7A7, CFAP210, DHRS9, ADCY7, PPARG, CRACDL, ENTPD1, IGSF6, VENTX, PRTG, FLT1, GSTM5, PLBD1, NPTN, HIC2, PADI2, CLTCL1, SLC25A13, ETV1, GMNN, CEACAM3, NHS, GIMAP4, CSTA
